# Knocking Non-Muscle Long-Distance Optic GSE147328 1

Organism: Mus musculus
Source: Enrichr library RNAseq Automatic GEO Signatures Mouse
Set type: genes differentially expressed between conditions of a GEO RNA-seq study

Up-regulated or higher (250):
St6galnac6, Ltb, Gfap, Snhg11, Rps20, Bap1, Ankib1, Fau, Tapt1, Rabac1, Rgs4, Adarb1, Rps27, Bcl2l2, Rpl3, Pgm2l1, Anxa5, Psmb3, Txn1, Dazap1, Rps14, H2-Aa, Tubb3, Cux2, Psmd6,
Ndrg4, Trmt2a, Niban2, Pea15a, Fbxo32, Pirb, Kcnb1, Ighv5-4, Rps16, Rs1, Ppp1r18, Rps3a2, RP23-402O17.1, Slit2, Ptpa, Rps2, Mrip-ps, Apoe, Trem2, Rps21, Gsn, Rp1l1, Cdk5, Ncs1, Tpi1,
Dnajc5, H2ac18, Ftl1, Rps5, Rpl13a, Pde6a, Gm10288, Paqr8, Junb, Rps29, Gm12895, Amd1, Rpl9, Map1a, Sfxn5, Trim37, Psap, Gm13835, Nefl, Rps3, Ctsd, Cert1, Mrc1, Akt2, Tuba1a,
Gucy2e, Rps7, Septin2, Pde6g, Map1b, Tsen34, Rps12-ps3, Fbxw8, Cebpa, Pink1, Clstn1, Slc24a1, Gnat1, Tpm1, Tm2d2, Arhgef10l, Aldoc, Calm3, Bod1, Plekho2, Il2rb, Prph2, Slc6a9, Rplp0, Vhl,
Rps4x, Grk1, Nol4, Trim41, Vtn, Sag, Eef1a1, Rpl6, Apba1, Rpl37, Tead2, Hdac11, Tln2, Zfp763, Pla2g15, Pptc7, Hyou1, Plekhb1, Maf1, Gas6, mt-Nd3, Rbck1, Agpat3, Pgk1, Pkm,
Adgre1, Ncoa2, Spg21, Rpl36, Rps10, Ppm1a, Kif5a, Rcvrn, Gas7, Pex5, Blmh, Rplp2, Sdc4, Ccdc107, Bicd2, Stau2, Gadd45a, Rpl38, Atp5pd, Sptan1, Gm28635, Cdhr1, Marchf2, Nrl, Scn1a,
Dhrs1, Rnh1, Tulp4, Serpina3n, Vps52, Prpf19, Rtcb, Cngb1, Spp1, Gm12896, Sms-ps, Paqr4, Mea1, Fcgr2b, Rpl13, Dusp1, Rpl8, Lyz2, Rps28, Rack1, Carhsp1, Ndrg2, Tmem9b, Maged1, Mapre1,
Eif4h, Sgk1, Rps9, Rpl41, H3c1, H4c3, Ighv9-3, Acta2, Adipor1, Rpl26, Zfp110, Rbp3, Cplx2, Pitpnc1, Mpp4, Esyt1, Strbp, Pde6b, Cplx3, Rpl39, Ccl6, Ahnak2, Rpl18, Podxl2, Sv2a,
Copa, Zfr2, Rho, Rom1, Pdc, Atp5f1a, Elf2, Dennd5a, Fcgr3, Trank1, Slc11a1, Slc39a7, Rplp1, Eef2, Rpl10a, Rwdd1, Sharpin, Qng1, Aldoa, Rps23-ps1, Ctnnb1, Rp1, Bloc1s1, Gnb1, Gabbr1,
Gpnmb, Kdm2b, Rpl7, Sparc, Clu, Ctsb, Fat3, Atp6v1b2, Ckb, Jund, Gap43, Ctsl, Stard10, Ctnnbl1, Ighv1-53, Trf, Adcy1, Igkv6-15, Tubb2b, Ncapd2, H1f2, Cd74, Abca4, Ptpn18, H1f3

Down-regulated or lower (250):
3110053B16Rik, 9930111J21Rik2, AC132444.6, Acad9, Acsl3, Adgra2, Agrn, AI607873, Akap9, Apbb1ip, Arhgap31, Arid2, Atf7ip, Atp1b2, Atp2b1, B2m, Bag1, BC030499, Bend4, C4b, Cacna1s, Ccr7, Cd180, Cd274, Cdc73,
Cdh3, Cfb, Chn2, Chordc1, Chpt1, Clec16a, Clint1, Clip3, Cln6, Crb1, Ctla2a, Cttnbp2, Cxxc4, Ddx60, Dennd1a, Dennd4b, Dtx3l, Dusp5, Egfr, Eif4ebp2, Emc2, Emsy, Epas1, Hlf, Epha5, Epha7,
Esrp2, Fat4, Fgfr1, Flt3, Fmn1, Fndc3b, Gbp2, Gbp3, Gbp4, Gbp6, Gbp9, Gdf7, Gm10052, Gm12250, Gm14391, Gm17131, Gm17132, GM17555, GM21962, Gm37102, Gm42669, Gm42785, Gm42927, Gm43302, Gm44578,
Gm4617, Gm8113, Gm9403, Gnao1, Gnat2, Gpr179, Grid2, Grm6, Gvin2, Gvin4, Gzma, H2-Q7, Helz2, Hipk2, Hivep1, Hnrnph1, Hnrnpu, Hsdl2, Hspa1a, Hspa1b, Htt, Ifi203, Ifi204, Ifi211, Ifi27l2a,
Ifi47, Ifit1, Ifit2, Ifit3, Ifit3b, Ifitm3, Igha, Ighg2b, Ighv1-26, Ighv1-42, Ighv1-64, Ighv1-66, Ighv1-9, Ighv6-6, Ighv7-3, Igkc, Igkv12-46, Igkv14-111, Igkv3-4, Igkv6-14, Igkv6-32, Iglc1, Iglv1, Igtp, Iigp1,
Iigp1c, Irf7, Irgm2, Isg15, Kalrn, Kat6a, Kcnj10, Khsrp, Kmt2c, Lactbl1, Lcorl, Lgals3bp, Lmo2, Lnpep, Lrp1, Lrrc58, Lrtm1, Luc7l2, Ly6a, Mafb, Map7d2, Mapkapk5, Mast4, Mecp2, Mef2a,
Mef2c, Mid1, Mpeg1, Ms4a4c, Msi1, Msl1, mt-Nd4, mt-Nd5, Mx2, Nav1, Ncam1, Ndnf, Neurod4, Nfat5, Nlrc5, Nopchap1, Notch1, Nr2e1, Nrbp1, Nrip1, Nyap2, Oas3, Oasl2, Parp14, Parp9,
Pcbp2, Pcdhgb5, Peak1, Phf11b, Pik3ap1, Plcl1, Plxna3, Pnpt1, Ppp2r2a, Prelp, Prkca, Prox1, Prrc1, Prrc2c, Prss56, Psip1, Psmd7, Ptbp3, Ptn, Ptprb, Ptprz1, Rala, Rbl1, Rev3l, Rfx7,
Rigi, Rnf213, Rnpepl1, RP23-145I16.3, Rps6-ps4, Rtp4, S1pr3, Samd9l, Sdc3, Sfpq, Slamf7, Slc1a2, Slc24a4, Slco1a4, Slfn8, Spon1, Srcap, Srrm2, Stard8, Stat1, Stat2, Tanc1, Tbl1xr1, Tbp, Tcf4,
Tgtp1, Tgtp2, Tmem131, Tmem64, Tmem72, Tnrc18, Traf5, Trim21, Trim25, Trim30a, Trim30d, Trpm1, Ube2f, Ube3a, Usp18, Vsx2, Wdfy3, Xpo1, Xrn1, Zbtb20, Zfp488, Zfp608, Zfp982, Zxda

Study: GSE147328
